Organism: Homo sapiens
Source: Enrichr library HDSigDB Human 2021
Set type: gene signatures collected for Huntington's disease research
Resource: https://www.hdinhd.org/

Genes (1375):
AASS, ABCA1, ABCA2, ABCG2, ABHD5, ABLIM1, ACLY, ACSBG1, ACSL3, ACSL4, ACSL6, ACVR2A, ADAM19, ADAMTS17, ADAMTS20, ADAMTS3, ADAMTS4, ADAMTS5, ADAMTS9, ADD3, ADGRA1, ADGRF5, ADI1, AFAP1, AFF2,
AGL, AGPAT4, AGPAT5, AHI1, AHR, AHSA2P, AIDA, AK4, AK4P3, AK7, AKAP11, AKAP12, AKAP7, AKAP8, ALDOC, ALG11, ALG3, ALMS1, AMER1, AMMECR1, AMMECR1L, ANKIB1, ANKRD34C, ANKRD40, ANKRD44,
ANKRD45, ANKRD49, ANKRD52, ANLN, AP4E1, APC, APMAP, APOD, APPBP2, ARC, ARHGAP12, ARHGAP21, ARHGAP23, ARHGAP5, ARHGEF10, ARHGEF10L, ARHGEF6, ARID5B, ARL2BP, ARL4A, ARL4C, ARL5A, ARL5B, ARMCX4, ARMCX5,
ARMCX5-GPRASP2, ARRDC3, ARRDC4, ARX, ASCL1, ASPA, ATAD1, ATAD2B, ATAT1, ATF7, ATG7, ATL3, ATP1A2, ATP5F1B, ATP5MC1, ATP6AP1, ATP6V0E1, ATP6V1A, ATP7A, ATRX, ATXN3, ATXN7, AZIN1, B4GALT6, BACE1,
BACH1, BACH2, BAHCC1, BASP1, BAZ2B, BCAP29, BCAS1, BCHE, BCL2L11, BCL2L2, BCL6, BCOR, BEAN1, BGN, BHLHE40, BHLHE41, BICD1, BIRC6, BIRC8, BMI1, BMP2K, BMPR1A, BPNT2, BRD10, BRI3BP,
BRINP3, BRWD3, BSN, BTBD3, BTBD7, BTG1, BTG2, C1GALT1, CADM2, CADPS, CALCRL, CALD1, CAMK2D, CAMK2N2, CAPN2, CAPN5, CAPRIN2, CAPZA1, CARMIL1, CBFB, CBLB, CBX2, CBX4, CCAR1, CCDC117,
CCDC50, CCDC6, CCDC60, CCDC71L, CCDC88A, CCND1, CCNJ, CCP110, CD200, CD24, CD2AP, CDC37L1, CDC42EP1, CDH10, CDH12, CDH18, CDKL2, CDKL4, CDR1, CELF4, CELSR3, CEND1, CEP162, CEP170, CEP170B,
CEP192, CEP295, CEP350, CEP97, CERK, CERS5, CERT1, CFAP65, CFL2, CFLAR, CHD1, CHD7, CHD9, CHDH, CHIC1, CHL1, CHMP1B, CHMP1B2P, CHPT1, CHRM2, CHST2, CIRBP, CITED2, CLASP2, CLDND1,
CLIP1, CLMN, CLN3, CLU, CLYBL, CMPK1, CNEP1R1, CNOT1, CNOT6L, CNP, CNRIP1, CNTRL, COBLL1, COL4A2, COMMD3-BMI1, CPEB1, CPEB2, CPEB3, CPEB4, CPNE3, CPNE4, CPNE6, CPNE8, CPOX, CPSF4,
CPT2, CRACD, CREB1, CREBRF, CRTC3, CSNK1A1, CSPG4, CSRP1, CST3, CTDSP1, CTDSPL, CTIF, CTNNAL1, CTNND1, CTNS, CTSD, CTSL, CTSO, CTSV, CTTNBP2NL, CUL4A, CWC27, CWF19L2, CXXC4, DAAM1,
DAAM2, DACT3, DCAF5, DCP1A, DCP2, DCTN4, DCUN1D3, DCUN1D4, DCX, DDAH1, DDC, DDX19A, DDX19B, DDX3X, DDX3Y, DDX6, DENND6A, DEPDC7, DESI2, DHRS1, DICER1, DIP2B, DIS3, DISP1, DISP2,
DKK3, DLAT, DLC1, DLEU7, DLK1, DMXL1, DMXL2, DNAAF5, DNAAF9, DNAJA1, DNAJB1, DNAJB14, DNAJC27, DNER, DNM1L, DNMT3A, DOCK11, DOCK9, DPM2, DPP10, DPYD, DPYSL3, DPYSL4, DRC8, DSP,
DSTN, DUSP22, DUSP5, DYNC1H1, DYNC2H1, DYNLT3, DZANK1, E2F3, EBF1, ECE2, ECPAS, EDEM1, EDEM3, EDIL3, EEA1, EFR3A, EHD3, EID1, EIF1AX, EIF1AY, EIF2AK2, EIF2S2, EIF3A, EIF4A2, EIF4E2,
EIF4G2, EIF4G3, EIF5A2, ELAVL2, ELF1, ELK4, ELOVL1, ELOVL2, ELOVL5, ELOVL6, ELOVL7, EMILIN2, ENAH, ENDOD1, ENPP2, ENPP6, EPAS1, EPC1, EPM2AIP1, EPRS1, EPS15, ERMN, ESRRG, ETF1, ETFDH,
EVI2A, EXOC5, EXOC6B, EYA1, EZR, F3, FAAH, FADD, FAF1, FAH, FAIM2, FAM107A, FAM161B, FAM169A, FAM184A, FAM199X, FAM3C, FAM53C, FAM78B, FAM91A1, FAT1, FAT3, FAXC, FBN1, FBXO3,
FBXO30, FBXO34, FBXW7, FCHO2, FECH, FEM1C, FERMT2, FEZF2, FGD4, FGD6, FGF1, FGF12, FHL1, FIGN, FLNB, FLOT1, FMN2, FMNL2, FNBP1, FNIP1, FOLH1, FOLH1B, FOS, FOXN3, FRS2,
FRYL, FTL, FUNDC2, FUS, FXYD1, FYTTD1, G2E3, GAB1, GAB2, GAB4, GABRA1, GABRB2, GABRG1, GAD2, GAL3ST1, GATM, GCA, GCLM, GCSH, GDA, GDF11, GDI1, GDI2, GFAP, GFPT1,
GHR, GID4, GINM1, GK5, GLCE, GLDC, GLI2, GLIS2, GLRA2, GLS, GLTP, GLUL, GMPS, GNA12, GNA13, GNAI1, GNAI2, GNAS, GNB4, GNG12, GNG2, GNG3, GNG4, GOLGA7, GOLM2,
GPAM, GPC6, GPD2, GPR37, GPRASP1, GPRASP2, GPRC5B, GRB10, GRIK4, GRIP1, GRPEL2, GSE1, GSN, GSPT2, GSTM1, GSTM2, GSTM5, GTF2A1, GTPBP4, GXYLT1, H3-3A, H3-5, H3C13, H3C14, H3C15,
HBP1, HCN1, HDX, HECTD1, HEG1, HEPACAM, HERC1, HES5, HES6, HEXB, HEY2, HIC2, HIF3A, HIPK2, HIPK3, HIVEP1, HMGB1, HMGN3, HNRNPH2, HOMER2, HOOK3, HSDL2, HSPA12A, HSPA13, HSPB6,
HTR5A, HUS1, ID3, IDE, IDS, IER3IP1, IFNGR2, IGLON5, IGSF3, ILDR2, INAFM2, INO80D, INSYN2B, INTS6, IPMK, IPO5, IREB2, IRF2BP2, IRS2, ISL1, ISLR2, ITGA1, ITGAV, ITGB1, ITIH5,
ITPRID2, ITSN2, JAM2, JAZF1, JMJD1C, KANK1, KANSL1, KATNBL1, KAZALD1, KBTBD8, KCNA1, KCND1, KCNG1, KCNJ10, KCNJ2, KCNT2, KCTD6, KCTD9, KDM6A, KDM6B, KIF13A, KIF16B, KIF1A, KIF1B, KIF21B,
KIF5A, KIF5B, KIFAP3, KIT, KLF6, KLF8, KLHDC2, KLHDC8A, KLHL24, KLHL4, KLHL42, KLHL9, KMT2C, KMT2E, KMT5B, KNDC1, KNOP1, KRAS, KRCC1, LAMA2, LAMP1, LAMP2, LANCL2, LAP3, LAPTM4B,
LARP1, LARP4B, LATS1, LATS2, LBH, LCOR, LCORL, LCP1, LDHA, LDLRAD3, LEMD3, LETM1, LGR4, LHFPL4, LIMS1, LIN28B, LIN52, LIPA, LNPEP, LNX2, LONRF1, LPAR1, LPP, LRIG2, LRPPRC,
LRRC17, LRRC58, LRRC75B, LRRCC1, LRRN1, LRRN3, LSAMP, LUC7L2, LURAP1, LY6E, LYRM9, LYSMD3, MACF1, MAGEE1, MAGT1, MAML1, MAML2, MAOA, MAOB, MAP2K4, MAP3K2, MAP3K9, MAPK8, MAPK8IP2, MAPRE1,
MARCHF6, MARCHF7, MARCHF8, MARCKS, MARCKSL1, MARS2, MAST1, MAST4, MAT2A, MATR3, MBLAC2, MBNL1, MBP, MBTPS2, MCL1, MCPH1, MCUR1, MDM4, ME1, MED12, MED13, MED7, MEGF11, MEGF9, METTL27,
METTL8, MEX3A, MFAP3, MFAP3L, MFN1, MGA, MIB1, MICU3, MIDEAS, MIER3, MIMS1, MINDY2, MINDY3, MLIP, MLXIP, MN1, MNT, MOB1B, MOBP, MOCS2, MOG, MOSMO, MPDZ, MPP7, MPZL1,
MRI1, MRPL39, MSI2, MSRB3, MT-CO1, MT-CYB, MT-ND1, MT-ND2, MT-ND4, MT-ND5, MT1X, MT2A, MTA3, MTCL2, MTF2, MTMR2, MTMR6, MTOR, MTSS1, MTSS2, MYCBP2, MYDGF, MYL6B, MYO1C, MYO1D,
MYO1E, MYO6, MYO9A, MYORG, MYRF, N4BP2, NAB1, NABP1, NACC2, NAP1L3, NAPB, NATD1, NAV3, NBEAL1, NCAPH, NCKAP5, NCOR1, NCOR2, NDRG2, NDRG3, NDST3, NECTIN1, NEFL, NEK7, NEMF,
NET1, NEXMIF, NF1, NFATC3, NFIA, NFIB, NFIX, NFYA, NHS, NHSL1, NHSL3, NIPBL, NKAIN1, NKAIN2, NKRF, NKTR, NKX2-2, NLK, NMD3, NOL3, NOL4L, NOP14, NOVA1, NPAT, NPM1,
NPR2, NR4A1, NR6A1, NRAS, NRBP2, NRDC, NRXN1, NSUN3, NTN3, NUDT12, NUDT19, NUDT4, NUFIP2, NUP98, NYAP2, OBI1, OLFM2, OLIG1, OMG, ONECUT1, ONECUT2, OPALIN, OSBPL3, OTUD4, OTUD7B,
P2RX7, PABPC1, PABPC3, PABPC4L, PACS2, PADI2, PAFAH1B1, PAG1, PAK1, PAK3, PANK3, PANX2, PARP16, PARVA, PBRM1, PCBD1, PCDH10, PCDH11X, PCDH11Y, PCDH19, PCDH20, PCDH9, PCDHB15, PCLO, PCM1,
PCSK1N, PCYT1B, PDCD5, PDE1A, PDE3A, PDE4A, PDE4D, PDE8A, PDLIM5, PDPN, PEA15, PEAK1, PEG3, PGM2L1, PHACTR2, PHACTR4, PHF10, PHKA1, PHLDB1, PHTF2, PHYH, PIGM, PIK3C2A, PIK3R1, PIK3R3,
PIM3, PIP4K2A, PIP5K1B, PKIA, PKN2, PKP4, PLAA, PLAAT3, PLAGL1, PLAGL2, PLCB4, PLCL1, PLCXD2, PLD1, PLEKHB1, PLEKHH1, PLK4, PLLP, PLP1, PLPP3, PLPPR2, PLS3, PLSCR3, PLXDC2, PLXNB3,
PMP22, PNMA2, PNPLA2, PNPO, POGK, POLR2A, POLR3G, PON2, POU2F1, POU3F4, PPARD, PPARGC1A, PPFIA2, PPM1L, PPP2R3A, PPP6C, PRDM11, PREPL, PREX2, PRICKLE2, PRKACB, PRKAR1A, PRKAR1B, PRKAR2A, PRKN,
PRKX, PRKY, PRMT8, PROX1, PRR12, PRR5L, PRRG3, PRRX1, PRTG, PRUNE2, PSAT1, PSKH1, PSMB10, PSME1, PSME4, PSMF1, PSPC1, PTBP1, PTBP2, PTBP3, PTCH1, PTP4A1, PTPN4, PTPRD, PTPRG,
PTPRZ1, PTS, PUM2, PURA, PURB, PVR, PXN, PYGB, PYGO1, QKI, QSER1, RAB18, RAB21, RAB2A, RAB31, RAB6A, RAB6C, RAB6D, RAB9B, RAD21, RAD54L2, RAI1, RALGPS1, RALYL, RANBP2,
RANBP6, RAP2C, RAPGEF4, RAPH1, RASGEF1B, RASGRP3, RASSF4, RBM11, RBM25, RBM3, RBMS2, RC3H1, RCBTB1, RDX, REEP3, REEP5, RELA, RESF1, REV3L, REXO5, RFX7, RGMB, RGS17, RGS5, RHOU,
RIF1, RIOK2, RIT2, RLIM, RNASEL, RND3, RNF103, RNF125, RNF13, RNF139, RNF168, RNF213, RNF217, RNF38, RNF43, RNPEPL1, RO60, RORA, RORB, RPL39, RPL7L1, RPRM, RRM2B, RSAD1, RSRP1,
RSU1, RTN3, RUFY3, S100A16, S100B, S1PR5, SALL1, SAMD4A, SAMTOR, SASH1, SAT2, SAV1, SAXO2, SBF1, SCAI, SCAMP2, SCAPER, SCCPDH, SCD, SCG2, SCML2, SCN9A, SCNN1A, SCRT2, SDAD1,
SDHA, SEC24A, SEC63, SELENOP, SEMA3D, SEMA4B, SEMA6A, SEMA6D, SENP1, SEPTIN4, SERP1, SERPINI1, SESTD1, SETBP1, SETX, SFMBT2, SFT2D3, SGCB, SGMS2, SH2B3, SH3BGRL, SH3D19, SH3GLB1, SHANK1, SHOC2,
SHROOM3, SKP2, SLC10A2, SLC12A2, SLC17A8, SLC1A2, SLC1A3, SLC25A16, SLC25A36, SLC26A2, SLC2A1, SLC31A1, SLC31A2, SLC33A1, SLC35A3, SLC35D1, SLC36A4, SLC38A2, SLC39A12, SLC4A10, SLC4A8, SLC5A7, SLC60A1, SLC6A11, SLC71A1,
SLC7A1, SLC7A11, SLC7A14, SLCO1C1, SLCO4C1, SLF2, SLITRK1, SLITRK3, SLITRK4, SLITRK6, SMAD5, SMC4, SMC6, SMCHD1, SMIM24, SMPDL3A, SMS, SMURF2, SNAI2, SNAPIN, SNX10, SNX12, SNX13, SNX30, SOAT1,
SOBP, SOCS6, SOD2, SON, SORBS2, SORBS3, SORD, SOS1, SOS2, SOX1, SOX11, SOX6, SP1, SPARC, SPARCL1, SPART, SPAST, SPATA18, SPHKAP, SPOCK2, SPOP, SPTAN1, SPTBN1, SPTLC2, SRC,
SRCIN1, SREBF1, SRRM4, SRSF2, SSPN, SST, ST18, ST8SIA1, STARD13, STARD5, STIL, STK17B, STK24, STK3, STK35, STMN2, STOM, STRADB, STRBP, STRIP1, STT3A, STUM, STX12, STX17, STX7,
STXBP3, STXBP6, SULF2, SUSD1, SUV39H2, SYDE1, SYN1, SYNCRIP, SYNE2, SYNJ1, SYNJ2BP, SYP, SYT4, SYT7, SYTL2, TAB2, TACR1, TAF13, TAF2, TAF9B, TAGAP, TAOK1, TATDN1, TBC1D24, TBC1D9,
TBCA, TBKBP1, TBPL1, TCEAL3, TCEAL5, TCERG1, TCF12, TCF4, TCF7L2, TCP11L1, TEAD1, TET1, TET2, TET3, TFCP2L1, TFDP2, TGOLN2, TGS1, THAP12, THOC1, TIMP2, TIMP3, TIPARP, TIRAP, TJP2,
TLCD3A, TLE3, TLR3, TMED5, TMEM130, TMEM132B, TMEM150A, TMEM151B, TMEM170A, TMEM170B, TMEM178B, TMEM229A, TMEM245, TMEM255A, TMEM278, TMEM63A, TMEM65, TMLHE, TMOD2, TMT1A, TMX4, TNNT2, TNPO1, TNR, TNRC18,
TNRC6A, TNRC6B, TNRC6C, TNS3, TOB2, TOR1AIP2, TOX, TP53BP2, TP53INP1, TP53INP2, TPPP3, TPR, TPRN, TRAF6, TRAM2, TRAPPC1, TRIB1, TRIM25, TRIM36, TRIM71, TRMT2B, TRPC3, TRPM7, TSC22D2, TSPAN17,
TSPAN2, TSPAN6, TTLL4, TUBA1A, TUBA1B, TUBB2A, TUBB2B, TUBB4A, TUBB4B, TULP4, UBAP2, UBE2D2, UBE2QL1, UBN2, UBR4, UBTD2, UBXN2A, UBXN4, UBXN7, UCK2, UGT8, UHMK1, ULK1, UNC5B, USF3,
USP24, USP32, USP34, USP37, USP40, USP42, USP46, USP49, USP53, USP54, USP6, USP6NL, USP9X, USP9Y, USPL1, UTP14A, UTP14C, UTY, VAMP3, VBP1, VCL, VCPIP1, VEGFA, VEZF1, VIM,
VIRMA, VMA21, VPS36, VPS37A, VPS54, VSNL1, VWA5A, WAPL, WASF2, WASHC4, WBP1L, WDR1, WDR37, WDR59, WDR77, WIPF1, WLS, WRN, WSCD1, WT1, WWTR1, XIAP, XKR4, YEATS2, YIPF6,
YLPM1, YOD1, YTHDF1, YTHDF3, ZBED4, ZBTB20, ZBTB34, ZBTB35, ZBTB37, ZBTB41, ZBTB44, ZC3HAV1L, ZCCHC2, ZCCHC24, ZCCHC3, ZDBF2, ZDHHC20, ZDHHC21, ZDHHC24, ZDHHC7, ZEB2, ZFAND2A, ZFAND5, ZFHX4, ZFP36,
ZFP36L1, ZFP36L2, ZFP41, ZFPM2, ZIC1, ZIC3, ZKSCAN1, ZMAT1, ZNF107, ZNF136, ZNF174, ZNF208, ZNF251, ZNF266, ZNF267, ZNF274, ZNF280B, ZNF280C, ZNF281, ZNF322, ZNF329, ZNF333, ZNF354C, ZNF362, ZNF367,
ZNF418, ZNF436, ZNF451, ZNF483, ZNF488, ZNF493, ZNF516, ZNF518A, ZNF521, ZNF561, ZNF562, ZNF600, ZNF608, ZNF618, ZNF644, ZNF654, ZNF691, ZNF729, ZNF836, ZNF841, ZNF878, ZNF880, ZNF91, ZNF99, ZNRF2

Gene set: CAG Length-Dependent Genes In iSPNs Of HD Mice Genes Up-Regulated In PMID32681824
Study: PMID:32681824
